# tetramisole-4412

Organism: Homo sapiens
Source: Harmonizome dataset CMAP Signatures of Differentially Expressed Genes for Small Molecules
Set type: small molecule perturbation
Association: gene-small molecule associations by differential expression of gene following small molecule perturbation
Measurement: gene expression by microarray

Increased expression (98):
- SERPINA7 (serpin family A member 7)
- CABP2 (calcium binding protein 2)
- PLAC4 (placenta associated 4)
- CTNNA1 (catenin alpha 1)
- NANOG (Nanog homeobox)
- HTR4 (5-hydroxytryptamine receptor 4)
- ARMCX4 (armadillo repeat containing X-linked 4)
- GJD2 (gap junction protein delta 2)
- GRIK5 (glutamate ionotropic receptor kainate type subunit 5)
- STK17A (serine/threonine kinase 17a)
- SERHL2 (serine hydrolase like 2)
- CFAP69 (cilia and flagella associated protein 69)
- PACS1 (phosphofurin acidic cluster sorting protein 1)
- MPP1 (MAGUK p55 scaffold protein 1)
- UTRN (utrophin)
- CDH4 (cadherin 4)
- DLGAP4 (DLG associated protein 4)
- LOC100286895 (cell division cycle 27 homolog pseudogene)
- MAFK (MAF bZIP transcription factor K)
- RAB6A (RAB6A, member RAS oncogene family)
- GSTA3 (glutathione S-transferase alpha 3)
- H4C5 (H4 clustered histone 5)
- FZD8 (frizzled class receptor 8)
- EHD2 (EH domain containing 2)
- BCAN (brevican)
- FLOT1 (flotillin 1)
- KIAA0485
- EHBP1L1 (EH domain binding protein 1 like 1)
- TP63 (tumor protein p63)
- ATP2B2 (ATPase plasma membrane Ca2+ transporting 2)
- COL19A1 (collagen type XIX alpha 1 chain)
- TNFRSF11B (TNF receptor superfamily member 11b)
- GPRC5B (G protein-coupled receptor class C group 5 member B)
- SHANK2 (SH3 and multiple ankyrin repeat domains 2)
- UNC13A (unc-13 homolog A)
- GRPR (gastrin releasing peptide receptor)
- SLC2A9 (solute carrier family 2 member 9)
- MINK1 (misshapen like kinase 1)
- CLEC3B (C-type lectin domain family 3 member B)
- TBX6 (T-box transcription factor 6)
- CD53 (CD53 molecule)
- XRCC4 (X-ray repair cross complementing 4)
- STS (steroid sulfatase)
- RBM12B (RNA binding motif protein 12B)
- ALK (ALK receptor tyrosine kinase)
- SETBP1 (SET binding protein 1)
- EFR3B (EFR3 homolog B)
- ITGB1 (integrin subunit beta 1)
- LIMK1 (LIM domain kinase 1)
- HSD3B1 (hydroxy-delta-5-steroid dehydrogenase, 3 beta- and steroid delta-isomerase 1)
- TNFRSF9 (TNF receptor superfamily member 9)
- ACAP1 (ArfGAP with coiled-coil, ankyrin repeat and PH domains 1)
- KCNMA1 (potassium calcium-activated channel subfamily M alpha 1)
- CACNA2D2 (calcium voltage-gated channel auxiliary subunit alpha2delta 2)
- ADGRA2 (adhesion G protein-coupled receptor A2)
- TNFRSF17 (TNF receptor superfamily member 17)
- HOXA9 (homeobox A9)
- ICAM1 (intercellular adhesion molecule 1)
- NRL (neural retina leucine zipper)
- ICOS (inducible T cell costimulator)
- AKAP4 (A-kinase anchoring protein 4)
- BMP3 (bone morphogenetic protein 3)
- ST18 (ST18 C2H2C-type zinc finger transcription factor)
- ADAM5 (ADAM metallopeptidase domain 5 (pseudogene))
- S100A7 (S100 calcium binding protein A7)
- MELTF (melanotransferrin)
- EXOSC2 (exosome component 2)
- GDF5 (growth differentiation factor 5)
- CXCR2 (C-X-C motif chemokine receptor 2)
- KRT83 (keratin 83)
- HRH1 (histamine receptor H1)
- CHRNB1 (cholinergic receptor nicotinic beta 1 subunit)
- TAPBPL (TAP binding protein like)
- DUSP6 (dual specificity phosphatase 6)
- KLHDC8A (kelch domain containing 8A)
- SRPK2 (SRSF protein kinase 2)
- CAVIN1 (caveolae associated protein 1)
- PPP2R5B (protein phosphatase 2 regulatory subunit B'beta)
- IL24 (interleukin 24)
- BCO1 (beta-carotene oxygenase 1)
- SLC5A3 (solute carrier family 5 member 3)
- MMP11 (matrix metallopeptidase 11)
- CT62 (cancer/testis associated 62)
- ALOX5 (arachidonate 5-lipoxygenase)
- SULT4A1 (sulfotransferase family 4A member 1)
- ACACB (acetyl-CoA carboxylase beta)
- SLC2A5 (solute carrier family 2 member 5)
- FAM163A (family with sequence similarity 163 member A)
- ZNF277 (zinc finger protein 277)
- ZNF362 (zinc finger protein 362)
- CEP41 (centrosomal protein 41)
- CHRNB3 (cholinergic receptor nicotinic beta 3 subunit)
- NCAM1 (neural cell adhesion molecule 1)
- BTF3P11 (basic transcription factor 3 pseudogene 11)
- CSTA (cystatin A)
- RAB3B (RAB3B, member RAS oncogene family)
- SECTM1 (secreted and transmembrane 1)
- ZNF589 (zinc finger protein 589)

Decreased expression (98):
- ADM (adrenomedullin)
- AKR1B1 (aldo-keto reductase family 1 member B)
- ALOX15 (arachidonate 15-lipoxygenase)
- AP1S1 (adaptor related protein complex 1 subunit sigma 1)
- ARHGEF17 (Rho guanine nucleotide exchange factor 17)
- ATAT1 (alpha tubulin acetyltransferase 1)
- ATXN2L (ataxin 2 like)
- B4GALT2 (beta-1,4-galactosyltransferase 2)
- BAX (BCL2 associated X, apoptosis regulator)
- BICDL1 (BICD family like cargo adaptor 1)
- BLNK (B cell linker)
- BTF3P12 (basic transcription factor 3 pseudogene 12)
- C10orf95 (chromosome 10 open reading frame 95)
- CACNA1H (calcium voltage-gated channel subunit alpha1 H)
- CBX8 (chromobox 8)
- CDHR2 (cadherin related family member 2)
- CERT1 (ceramide transporter 1)
- CFAP45 (cilia and flagella associated protein 45)
- CUZD1 (CUB and zona pellucida like domains 1)
- DGKQ (diacylglycerol kinase theta)
- DLK2 (delta like non-canonical Notch ligand 2)
- DNA2 (DNA replication helicase/nuclease 2)
- EMSY (EMSY transcriptional repressor, BRCA2 interacting)
- ERCC2 (ERCC excision repair 2, TFIIH core complex helicase subunit)
- ERN2 (endoplasmic reticulum to nucleus signaling 2)
- ETV6 (ETS variant transcription factor 6)
- FAM120C (family with sequence similarity 120 member C)
- FGF13 (fibroblast growth factor 13)
- FLCN (folliculin)
- GABRB2 (gamma-aminobutyric acid type A receptor subunit beta2)
- GK3 (glycerol kinase 3)
- GLB1L (galactosidase beta 1 like)
- GNG7 (G protein subunit gamma 7)
- GPR3 (G protein-coupled receptor 3)
- GTF2A1 (general transcription factor IIA subunit 1)
- GUSBP3 (GUSB pseudogene 3)
- H1-3 (H1.3 linker histone, cluster member)
- H2AC14 (H2A clustered histone 14)
- H2BC11 (H2B clustered histone 11)
- HDAC7 (histone deacetylase 7)
- HHAT (hedgehog acyltransferase)
- HIRA (histone cell cycle regulator)
- HMOX1 (heme oxygenase 1)
- HYAL3 (hyaluronidase 3)
- IFI27 (interferon alpha inducible protein 27)
- IFI6 (interferon alpha inducible protein 6)
- IFIT1 (interferon induced protein with tetratricopeptide repeats 1)
- IL4R (interleukin 4 receptor)
- IRF9 (interferon regulatory factor 9)
- ITGA10 (integrin subunit alpha 10)
- KANSL1L (KAT8 regulatory NSL complex subunit 1 like)
- KCNK12 (potassium two pore domain channel subfamily K member 12)
- KDM8 (lysine demethylase 8 (putative))
- KIT (KIT proto-oncogene, receptor tyrosine kinase)
- LARP6 (La ribonucleoprotein 6, translational regulator)
- LIN7A (lin-7 cell polarity scaffold A)
- MBTPS2 (membrane bound transcription factor peptidase, site 2)
- MCC (MCC regulator of Wnt signaling pathway)
- MTMR6 (myotubularin related protein 6)
- NFE2L3 (NFE2 like bZIP transcription factor 3)
- NUDT18 (nudix hydrolase 18)
- ODAD2 (outer dynein arm docking complex subunit 2)
- OLFML2A (olfactomedin like 2A)
- OSGIN1 (oxidative stress induced growth inhibitor 1)
- OVOL1 (ovo like transcriptional repressor 1)
- PARP12 (poly(ADP-ribose) polymerase family member 12)
- PIK3IP1 (phosphoinositide-3-kinase interacting protein 1)
- PIM2 (Pim-2 proto-oncogene, serine/threonine kinase)
- PLA2G4C (phospholipase A2 group IVC)
- PLEKHO1 (pleckstrin homology domain containing O1)
- PMEL (premelanosome protein)
- POLR1HASP (POLR1H antisense, pseudogene)
- PRR4 (proline rich 4)
- RASSF8 (Ras association domain family member 8)
- RIGI (RNA sensor RIG-I)
- RIN1 (Ras and Rab interactor 1)
- RORC (RAR related orphan receptor C)
- SAA4 (serum amyloid A4, constitutive)
- SEMA4A (semaphorin 4A)
- SERPINA5 (serpin family A member 5)
- SERPINF1 (serpin family F member 1)
- SLC12A9 (solute carrier family 12 member 9)
- SLC35C1 (solute carrier family 35 member C1)
- SPRR2B (small proline rich protein 2B)
- TBL1XR1 (TBL1X/Y related 1)
- TBL1Y (transducin beta like 1 Y-linked)
- TM6SF1 (transmembrane 6 superfamily member 1)
- TMEM242 (transmembrane protein 242)
- TNKS2 (tankyrase 2)
- TPSG1 (tryptase gamma 1)
- TRIM21 (tripartite motif containing 21)
- ZNF10 (zinc finger protein 10)
- ZNF141 (zinc finger protein 141)
- ZNF204P (zinc finger protein 204, pseudogene)
- ZNF205 (zinc finger protein 205)
- ZNF286A (zinc finger protein 286A)
- ZNF551 (zinc finger protein 551)
- ZNF862 (zinc finger protein 862)
